CPC012 VCAP 6H-BRD-K22828860-10.0
Homo sapiens, Enrichr library LINCS L1000 Chem Pert

Set type: genes differentially expressed after treatment with a drug or compound
Resource: https://clue.io/

Up-regulated or higher (15):
- APOC4 (apolipoprotein C4)
- ASH1L (ASH1 like histone lysine methyltransferase)
- BRCA2 (BRCA2 DNA repair associated)
- RAB27A (RAB27A, member RAS oncogene family)
- EPB41L2 (erythrocyte membrane protein band 4.1 like 2)
- APOD (apolipoprotein D)
- MNAT1 (MNAT1 component of CDK activating kinase)
- ANXA11 (annexin A11)
- CASP10 (caspase 10)
- ASMT (acetylserotonin O-methyltransferase)
- AURKA (aurora kinase A)
- ATAD2 (ATPase family AAA domain containing 2)
- STX1A (syntaxin 1A)
- ASGR2 (asialoglycoprotein receptor 2)
- EIF4EBP2 (eukaryotic translation initiation factor 4E binding protein 2)

Down-regulated or lower (20):
KRT4, SMYD3, RELB, KDM4C, DTNA, PATJ, ACOX1, HSPG2, THRA, NTRK2, HAVCR1, FGF14, ETF1, TRPM3, CDC42EP4, HTR2C, WASHC3, KIF18B, COL4A3, IL17RC
